# LJP009 PC3 24H-veliparib-0.12

Organism: Homo sapiens
Source: Enrichr library LINCS L1000 Chem Pert
Set type: genes differentially expressed after treatment with a drug or compound
Resource: https://clue.io/

Up-regulated or higher (35):
ACTG2, AREG, CCND2, COL18A1, CXCR4, EPHB2, EREG, F3, FGFR3, GATM, GPATCH8, IFI44, IGFBP5, LCN2, LMO2, LPAR2, LTBP1, MN1, MUC5B, NID2, NUAK1, OAS1, PAN2, PEG10, PEG3,
PLA2G2A, RHOBTB3, S100A2, TCF4, TFF1, TRIB2, USP6NL, XAF1, ZIC1, ZNF318

Down-regulated or lower (28):
- C1orf115 (chromosome 1 open reading frame 115)
- CCL18 (C-C motif chemokine ligand 18)
- CHIC2 (cysteine rich hydrophobic domain 2)
- CTSC (cathepsin C)
- CYP4B1 (cytochrome P450 family 4 subfamily B member 1)
- DSTN (destrin, actin depolymerizing factor)
- GPM6B (glycoprotein M6B)
- GRIA2 (glutamate ionotropic receptor AMPA type subunit 2)
- HERPUD1 (homocysteine inducible ER protein with ubiquitin like domain 1)
- HPGD (15-hydroxyprostaglandin dehydrogenase)
- ITGAV (integrin subunit alpha V)
- LSM5 (LSM5 homolog, U6 small nuclear RNA and mRNA degradation associated)
- MCL1 (MCL1 apoptosis regulator, BCL2 family member)
- MT1E (metallothionein 1E)
- MT1F (metallothionein 1F)
- MT1G (metallothionein 1G)
- MT1H (metallothionein 1H)
- MT1HL1 (metallothionein 1H like 1)
- MT1X (metallothionein 1X)
- MT2A (metallothionein 2A)
- PUF60 (poly(U) binding splicing factor 60)
- RRS1 (regulator of ribosome synthesis 1)
- SCUBE2 (signal peptide, CUB domain and EGF like domain containing 2)
- SPP1 (secreted phosphoprotein 1)
- SRGN (serglycin)
- TPD52 (tumor protein D52)
- VDAC1 (voltage dependent anion channel 1)
- XIST (X inactive specific transcript)
